# BRD-K64698855

Organism: Homo sapiens
Source: Harmonizome dataset LINCS L1000 CMAP Chemical Perturbation Consensus Signatures
Set type: small molecule perturbation
Association: gene-small molecule associations by differential expression of gene following small molecule perturbation
Measurement: gene expression by L1000 assay

Increased expression (275):
CEP250, CYP2D7, RAB3D, CPNE7, EIF4G1, CAPN10, KLC2, OPLAH, TUBA4B, ZFHX3, BLMH, CTSD, GPC1, FXYD3, TTLL4, AMHR2, AEBP1, DTX2, KRT81, NOTCH3, ZBTB7B, JAG2, SIT1, DNAAF1, SPAG8,
PRB1, TPD52, DNAH6, PROP1, SLC13A4, JPT2, TSNAXIP1, ADAM20, SLC35C1, RNPEPL1, MUC4, PMEPA1, TPR, ZIM2, DST, HMGA1, LIMK1, INPPL1, DLEC1, SPMAP2, PRB4, STX10, ADGRL1, TEKT2, PRB3,
POLDIP2, BARX2, PYGB, REEP2, MUC5B, CD151, CFAP298, TRPV4, CCNE1, KIF5C, CBS, LIG1, RAD54L2, FAM149A, RIPK4, CAMKV, PPP1R17, NCR2, IFT88, LPO, ERBB3, TCOF1, DENND1C, MAP3K10, EDN2,
NSD1, ITGA10, CCNP, GRINA, PAQR6, SLC22A7, UNC93B1, MPDZ, SLC29A2, EPS8L2, PTPRU, KHDRBS1, BMERB1, DNAAF11, PPP6R2, CASR, FBXL6, ESPL1, DRC4, SIM2, CCNO, PLEKHA6, INTS1, CCT8, EEF1A2,
PLEC, FLNA, ASF1B, PRSS22, AKAP9, FBXO41, CROCC, PRODH, DBNDD1, TRMT2A, SOX10, PORCN, GFUS, MAP3K19, DOC2B, GRAP2, POU2F2, KATNIP, GMDS, LILRB3, CLK2, CC2D1A, C11orf16, SLC11A1, PPDPF,
DGKQ, EFHD1, CAPN3, MARK2, INA, GDF5, GPRC5A, MOK, SNED1, GPR12, S100A2, DNAH3, DSG2, ACTN4, PITX1, SGK2, PLXNB2, ACE, DLX6, RAB40C, HSF1, ABCD1, SEMA4G, PIDD1, PILRA,
ZNF638, TRIP6, PA2G4, EPHB4, SLC2A10, MUS81, C22orf46P, ALPL, COL7A1, OR10C1, CACNB1, SLC26A6, NSUN5, TYR, MBL1P, ERICH1, DNM1, TGM2, NINL, SIGLEC9, ZDHHC24, TRAF4, MYH7B, EVPL, NCAPD2,
ZNF106, ATIC, BGN, PACS1, CD81, ALDH3B1, CLN6, PPIL6, GADD45A, PLPPR2, PDLIM7, EVX1, ARPC1B, SOX13, MELTF, PRAMEF11, RUNX3, SPANXD, TAF1C, TULP4, PSMD1, CHRNB2, TBC1D1, PDS5B, TP73,
CYB5R3, SF3B2, CSTB, TMED9, MGAT4B, RFX1, TREH, ERBIN, LMF2, ABCB8, ZNF215, STK11, SLC29A1, RFX2, TPM1, DCAF15, TMEM132A, ELOVL5, ABR, ENAH, BMPR2, SLC5A2, PZP, ENO3, PPP1R13L,
ENTPD6, N4BP3, TTLL1, LILRB1, MS4A1, PCDHA3, LRRFIP1, DDX21, GMIP, COL11A2, DENND6B, DTNB, PARVB, TPPP3, PADI1, PDE9A, TRABD, ARHGEF10L, LMTK2, ITGA3, PKD1P1, IL16, ITPR3, TRRAP, TOP6BL,
ARHGEF11, PRR36, HSPG2, BLTP2, BMP10, LARP1, RASSF2, HIPK2, SOX21, ITPK1, PCNT, WASF3, IQCE, MATN1, DNAI1, MAL, MAP1B, GPR35, ANKMY1, PITPNM1, STATH, DYRK1B, LRRC61, TNK2, HOOK2

Decreased expression (366):
ZNF410, BAG5, ZNF484, CTAGE1, ZCCHC4, FAM204A, BDKRB1, ZNF639, C10orf88, LAMA3, CCDC121, RIC8B, RNF34, SEC22A, ZSCAN5A, DBR1, MCF2L2, GOLT1B, TAS2R16, BPNT1, TMED2, ZBED8, CTNNA2, SMIM7, CENPQ,
FPGT, MAP2K5, SLC30A10, KPNA5, OR2B2, DNAJB14, PSPH, DENR, RLIG1, PJA1, ZNF770, ATP6V0A2, GPR85, ZNF140, VSIG10, CPB1, GPATCH2L, RECQL, RFC5, TAS2R10, FGF12, YIPF4, USP46, COPS3, SUPT7L,
RPL23AP7, RNPS1, NDUFAF5, HERC3, ZNF143, ZNF223, MED21, CGRRF1, EIF5A2, FERRY3, ZBTB6, TBCCD1, BLZF1, ZNF23, TXK, THAP9, ZNF157, TAF13, RNGTT, TPH1, YOD1, NPY2R, C1orf50, GAN, ATP5ME,
TLK2, TDG, METTL2B, SPRYD7, TAS2R9, SNX29P2, R3HCC1L, RNF128, GID4, MAP4K3, SYNJ2BP, DDO, POP5, SUB1, AP4E1, ZBTB3, TRIM23, TTBK2, RAB40A, TUBGCP5, HDAC4, ATF1, PKDREJ, NXT2, TBXA2R,
ZNF234, ZNF695, ARMC8, STX8, PAIP1, CEP295, ACADSB, G3BP2, GDAP2, SCRN3, KERA, DCAF17, VPS50, CYLC1, ZNF184, TMEM254, SOCS5, ATG2B, EIF1AX, ZNF362, CENPI, MTERF3, MTM1, RPP40, XIAP,
COX6A1, ADRA2A, NDUFAF4, ZSCAN31, HEATR3, PRR5L, WDR45B, TSFM, PI4K2A, DIAPH3, ATP5MJ, NDUFAF7, ZNF45, ALKBH1, DENND4A, ABHD18, TCEAL1, ZKSCAN8, AIPL1, POLR3B, ZNF468, EXOC6B, DPM3, RP2, CLCN5,
DTWD1, FBXO5, MTMR8, TIPIN, COX11, WDCP, FBXO21, RBM12B, SPTLC1, ATG4A, KCTD9, CCL11, CRBN, HAT1, NDUFA1, FBXO4, TMEM11, UNC50, YARS2, PARPBP, ZCCHC10, ATG101, LYRM1, PPP1R12B, DHFRP3,
LIPT1, CPEB3, GLRX5, HERC4, SNX16, GTPBP8, WDR76, TPMT, TIMM8A, TFB2M, MAGEB3, LINS1, SETMAR, MRPL46, TUBD1, OLAH, LY6G6C, PKNOX1, TAF1B, LRRC2, PHLPP2, COX17, MIS12, ZNF571, IL26,
PPP2R2B, AIRIM, ACAD8, PDCL, TMEM106C, SLC26A3, APC, PIWIL1, PPP3CC, GABARAPL2, C1orf174, DHRS7B, TTC23, BRAP, UQCR11, VLDLR, ZNF480, TANK, COMMD8, SEC61A2, NSUN7, KNL1, MED18, HCRTR2, ZFX,
HSD17B2, RBM48, ZSCAN9, PIGK, PCSK1, SMC5, ZNF292, ACTR6, ARL15, AKAP10, E2F6, METTL18, MAPKAPK5-AS1, KITLG, WRNIP1, SPATA7, COIL, CEP97, BMP2, SHB, SLC18A1, CUL5, GPN3, GP5, TMEM184C,
HESX1, CDC23, FOXE1, TRPC5, CMC2, MSH4, LPAR1, MSANTD2, CYP7B1, HCFC2, BMP2K, SLC25A17, RAP2A, ACTR10, ERO1B, PITX2, SMIM2, STEEP1, GATC, KRAS, GOLPH3L, ATG14, TRAF6, RAB33B, NOL11,
GINS3, HNRNPA3P1, ZEB2, DIABLO, ATG16L1, EIF2B3, PPM1B, SLC35A5, C1D, ABRAXAS2, ZNF267, EXOG, TRAPPC13, SCN9A, ZNF813, NMBR, SLC35F5, CYP17A1, MAX, SIGLEC6, APOOL, STAG3L4, ZBED2, IMPG1, MED13L,
PCTP, DAD1, COPS7A, CERS6, ZNF345, CWH43, PMCHL1, ZC3H14, EIF4E, PEX3, TAC1, SCN11A, RABEPK, GCG, SLC44A1, TIPRL, CMAS, MAP3K8, WDR25, B3GALT2, VPS33A, DHRS7, CYP7A1, CCDC144A, MSX2,
HUS1, AVIL, CT62, AP4S1, ATF2, RGL1, COX16, BPESC1, MCUR1, STAP2, TAS2R8, MORC1, MSTN, P2RY14, MYL6, TRMT2B, RABL3, KIF16B, STRN3, PYROXD1, STAG2, NIPSNAP3B, PDP1, SLC39A9, MAPK13,
ENOX1, EOLA2, PRPS2, EPPIN, ZNF254, DYNC2LI1, KIN, CEP135, KRTAP4-7, EXOSC1, THAP1, QTMAN, FBXO3, ZNF197, UBE3A, ETNK1
